Gene list: Dipivefrine
Species: Homo sapiens
Database: Enrichr library LINCS L1000 Chem Pert Consensus Sigs
Set type: genes differentially expressed after treatment with a drug or compound
Resource: https://maayanlab.cloud/sigcom-lincs/#/Download

Up-regulated or higher (245):
CBX5 CLDN7 PLK2 TSPAN14 CDK9 HOMER3 THAP11 TTN HIPK3 MN1 SP3 ACVR1 CENPB LPAR2 KIF18B ARPP19 AKAP11 MTCL1 AMD1 CUX2 CPE RNF7 UBP1 RSBN1 KANK1
CIC LMNB2 PDE4D ARMCX2 NPY1R KCNJ2 UBQLN2 PHLDA1 SLC38A2 CHD3 CDC37L1 ATP2A2 AQP3 SERP1 IGFBP4 PLA2G7 MTUS1 A2M CST3 TEX2 FRMD4B FHL1 DCK CEP68 MICALL1
HHEX HNRNPH2 ARNT2 PPM1F SALL2 MCTP1 NPAS2 GAS2L1 SLC23A2 RARRES1 IL13RA1 KCNS3 FASN SNAI2 MGAT2 CXCL9 ADCY2 SOS2 CDC42EP1 CITED2 JADE3 NCAN CXCL10 CCL8 HPS4
TBC1D16 VTCN1 CNPY3 WDFY3 USP22 PEA15 SDAD1 PBX1 PPP1R3C AP1AR TSPAN13 WDR7 POGK SLC30A1 IGF2BP3 DNAJC12 BACH2 PRAME ZBTB18 SIRPA GAS1 CCDC81 ELK3 EDEM1 COL15A1
ZYX CRIP1 MAP2K4 TOB2 EXOSC4 AASDHPPT WEE1 ITGA5 GZMK LDB2 SCD5 IPO13 RAD23B FBXO28 FAM20B THAP12 ARMCX1 MEX3D C1QBP PPP1R10 RFNG ARHGAP5 PLSCR4 IGSF3 CDC25A
GUCY1A1 AXIN1 CTPS1 C5 PPP3CA HSPA4 CLEC10A CALR BEX4 IDO1 IMP3 CDCP1 PIK3C2B TFEC RNF128 TCTA CREB1 AGTR1 TSPYL5 OLFML2A COL6A3 ARHGAP29 ARHGEF40 MYOF ELK4
TPD52L1 MID1IP1 DENND5A TMEM158 NEO1 ROCK2 USP6NL MRPS16 CLU KIAA0930 TGFBR2 KLHL2 MAGEF1 STEAP1 DDX21 CDC20 S100A8 ATRN SLC24A3 PDE8B SECTM1 WASF1 EIF4ENIF1 PPP1R1A TLK2
ABCA1 SHTN1 CSTF2T TGIF1 AIDA RGS5 XYLT1 TBL1XR1 PDE10A ADO SORBS1 ARID1A ANKRD28 MPZL2 LMNB1 ADAMTS1 MAN1A2 RPS6KC1 RRS1 PLPP1 FGL1 KRAS APOL3 MTA1 ADAMDEC1
CAMSAP2 ADCY1 SIRT1 NDRG2 SERPING1 ASPH CCL19 RTN2 NBPF10 ADGRA3 DUSP7 SUV39H1 KHDRBS3 INTS1 PDP1 RIN2 ATP2B2 CCNF ACAT2 FN1 POLR2A SUPV3L1 PCF11 NID2 TBX3
AHR RGCC ASRGL1 PMM2 APOLD1 BCR EXT1 KLHL21 PLCB1 ZCCHC2 SORBS2 ANKRD12 ZNF532 NYNRIN DMXL1 FZD2 TFPI2 TP53BP2 FGFR3 GRIA2

Down-regulated or lower (248):
ABCC3, ACKR3, ADAM12, ADI1, AKR1B10, AKR1C3, AKR7A2, AKR7A3, ALDH1A2, ALDH2, ALOX5AP, AMDHD2, AMPD3, ANKZF1, ANO1, ANXA3, ANXA6, AOC1, APOBEC3G, ARL14, ASCL1, ASS1, ATG3, ATP2A3, ATP6V0E1,
ATP6V1D, ATP8B1, BAG1, BBOF1, BCL2A1, BDH2, BEX3, BIN2, BPGM, BST2, C5AR1, CALML5, CANT1, CBLB, CCL20, CCL4, CCNG1, CCNL1, CD300A, CD3D, CD70, CDC45, CDH2, CDHR5, CEACAM5,
CEACAM6, CETN2, CFDP1, CFI, CH25H, CHEK1, CHI3L1, CHI3L2, CHP1, CLDN3, CLEC2B, CLTB, COMP, COQ8A, CRISP3, CSTA, CSTB, CTSE, CTTN, CXCL1, CXCL2, CXCL3, CXCL5, CXCL8, CYB5A,
CYTIP, DDIT3, DDIT4, DHCR7, DSG1, E2F2, EFNB2, EGR1, EGR3, F5, FABP1, FAM162A, FOSB, FPR1, G0S2, GALNT10, GALNT6, GATA6, GDF15, GGH, GOLGA8H, GOLM1, GPRC5A, GPX3, GSTA4,
GSTP1, HBEGF, HILPDA, HLA-C, HLA-G, HMOX1, HP, HSPA4L, HSPA8, HTATIP2, IFI27, IFI30, IFI44, IFI44L, IFIT1, IFITM1, IFRD1, IL13RA2, IL1B, IL33R, IL7R, ISCU, ISG15, ITGAM, ITGB4,
ITGBL1, JAM3, JMJD6, JUNB, KDM3A, KRT1, LAMB3, LAMC2, LGALS3BP, LOX, LTB, LY6D, MAL, MECOM, MMP10, MNS1, MSX1, MT1E, MTMR11, MUC1, MUC5AC, MUC5B, MXD1, MXD4, MXRA7,
MYO6, NAMPT, NDNF, NEDD9, NFATC3, NMU, NPR3, NR1D2, NR4A1, NRCAM, NUSAP1, OAT, OLR1, PAPSS2, PCK1, PCOLCE2, PCSK5, PCYOX1, PDGFA, PDGFRA, PFKFB3, PGK1, PHF11, PI3, PIP5K1B,
PLAC8, POGLUT2, POP5, POU2AF1, PPA1, PRDX2, PRSS12, PSCA, PTPRN2, PTX3, RAB11FIP1, RBP4, RCBTB2, RETREG1, RGS1, RGS3, RHCG, RIOK3, RNF19A, RPS4Y1, RRAGD, S100A12, S100A2, SCNN1A, SELENBP1,
SEMA3A, SEMA3B, SERPINB1, SERPINB4, SFTPA2, SGCB, SH3YL1, SKAP2, SLC12A2, SLC2A5, SLC39A14, SLPI, SNAP23, SNAPC1, SPAG16, SPINK5, SRPX2, SRSF5, SSR4, ST6GALNAC2, STAR, STK17A, SULT1C2, TALDO1, TENT5A,
TFF3, TGFBI, TMEM255A, TMEM45A, TMEM87A, TNFAIP3, TNFSF10, TNIP1, TOX, TPM2, TPPP3, TREM1, TSC22D3, TSPAN1, TXNDC9, U2AF1, UCHL1, VAMP8, VPS28, WIPI2, ZC2HC1A, ZNF160, ZNHIT1
